Organism: Homo sapiens
Source: CM4AI KOLF21J CRISPRi Gene Perturbation Atlas, Harmonizome

Up-regulated genes (53):
- ABCB10 (ATP binding cassette subfamily B member 10)
- AGBL5 (AGBL carboxypeptidase 5)
- BBS1 (Bardet-Biedl syndrome 1)
- C1orf54 (chromosome 1 open reading frame 54)
- CA13 (carbonic anhydrase 13)
- CASP2 (caspase 2)
- CNFN (cornifelin)
- DLL3 (delta like canonical Notch ligand 3)
- DNAI4 (dynein axonemal intermediate chain 4)
- DOCK2 (dedicator of cytokinesis 2)
- EEF1E1 (eukaryotic translation elongation factor 1 epsilon 1)
- EEFSEC (eukaryotic elongation factor, selenocysteine-tRNA specific)
- EPHB2 (EPH receptor B2)
- FBXO8 (F-box protein 8)
- FLYWCH2 (FLYWCH family member 2)
- FSAF1 (40S small subunit processome assembly factor 1)
- GPR143 (G protein-coupled receptor 143)
- HARS2 (histidyl-tRNA synthetase 2, mitochondrial)
- IL34 (interleukin 34)
- INSYN2A (inhibitory synaptic factor 2A)
- KIAA0408 (KIAA0408)
- KIF27 (kinesin family member 27)
- KXD1 (KxDL motif containing 1)
- LIMCH1 (LIM and calponin homology domains 1)
- METTL13 (methyltransferase 13, eEF1A N-terminus and K55)
- MTARC2 (mitochondrial amidoxime reducing component 2)
- NGFR (nerve growth factor receptor)
- NOD1 (nucleotide binding oligomerization domain containing 1)
- NUDT12 (nudix hydrolase 12)
- PCDH15 (protocadherin related 15)
- PHKA1 (phosphorylase kinase regulatory subunit alpha 1)
- PLCB2 (phospholipase C beta 2)
- PSMB3 (proteasome 20S subunit beta 3)
- PTAFR (platelet activating factor receptor)
- QRICH1 (glutamine rich 1)
- RARRES1 (retinoic acid receptor responder 1)
- RHEB (Ras homolog, mTORC1 binding)
- RPS28 (ribosomal protein S28)
- SAXO6 (stabilizer of axonemal microtubules 6)
- SBF1 (SET binding factor 1)
- SERP1 (stress associated endoplasmic reticulum protein 1)
- SIRT6 (sirtuin 6)
- SLCO4A1 (solute carrier organic anion transporter family member 4A1)
- SNED1 (sushi, nidogen and EGF like domains 1)
- ST14 (ST14 transmembrane serine protease matriptase)
- STRIP2 (striatin interacting protein 2)
- TPT1 (tumor protein, translationally-controlled 1)
- ZDHHC1 (zDHHC palmitoyltransferase 1)
- ZDHHC12 (zDHHC palmitoyltransferase 12)
- ZFHX4 (zinc finger homeobox 4)
- ZNF345 (zinc finger protein 345)
- ZNF667 (zinc finger protein 667)
- ZNF892 (zinc finger protein 892)

Silenced gene: SRP19
